CPC004 HA1E 6H-sib 1893-10.0
Homo sapiens, Enrichr library LINCS L1000 Chem Pert

Set type: genes differentially expressed after treatment with a drug or compound
Resource: https://clue.io/

Up-regulated or higher (49):
ABCA1 ABCB6 ADAM23 ADCYAP1 AKAP13 ARHGAP12 ASGR1 ATP9A BTF3P11 CAPG CCHCR1 CD81 CDC14A CTNNAL1 ENDOU FRS2 GRWD1 HAX1 HBB HLTF HMBS HUNK HUS1 IMPG1 ITCH
KCNH6 KCNJ12 KCNMA1 KDM3A LAX1 MAP4K5 MEAK7 PDE4DIP PLPBP PPFIBP2 PPIA PRPF18 RBCK1 TUBB6 ZNF329 ZNF821 ZSCAN18 ZSCAN2 ZSCAN5A ZSWIM1 ZWILCH ZWINT ZXDB ZXDC

Down-regulated or lower (58):
ACSBG1 AP1M2 ARFGAP1 ARHGAP1 ARID1A ARIH1 ARPP19 CACNB1 CAPRIN1 CCNH CD28 CD36 CD7 CDH4 CHRNA9 COCH COL10A1 CYP51A1 DMWD EGR1 EIF2B3 EPOR GABRR2 GET1 ITFG1
KIAA0753 KIF2C KLK13 MYO10 NUP62 PIK3C2B PLXDC1 PLXNA1 POLR1HASP PPP1R14B PTPN1 PXN RAC2 RMI1 SH3BP5 SLC14A2 SLC5A6 XBP1 ZMYM2 ZNF10 ZNF839 ZNF84 ZNF93 ZNHIT1 ZNRF4
ZP2 ZPBP ZRSR2 ZSCAN12 ZSCAN16 ZYX ZZEF1 ZZZ3
